Gene set: Digitoxin_NCI-H1573
Species: Homo sapiens
Database: Harmonizome dataset Tahoe Therapeutics Tahoe 100M Perturbation Atlas
Description: Digitoxin perturbation in NCI-H1573 cell line (Tahoe Therapeutics)
Set type: drug perturbation
Association: gene-drug perturbation associations by differential expression of gene following drug perturbation
Measurement: gene expression by RNA-seq

Increased expression (100):
ERO1A, EGFR, LAMC2, UBC, SOD2, FAM13A, SPAG9, RBPJ, NGLY1, HNRNPU, ATP13A3, LAMB3, LOC112694756, PRRC2C, HDLBP, ZC3H11A, PGK1, WDR45B, PPFIA1, SHANK2, USP34, ANXA5, PPP6R3, MYH9, SAMD4A,
SMG1, PTPN12, SEMA4B, TMEM165, ETS1, HOOK2, UBA6, CAMTA1, PTGS2, NAMPT, SMAD3, RUNX1, PUM2, SLTM, SLC25A37, ENO1, CES1, HSPA5, OGA, ATP1B1, GBE1, PCBP2, EEF2, KANSL1, ECT2,
RASA2, DSCAM, MARK3, KDM3A, MCL1, RNMT, P4HA1, NDUFV2, KCMF1, PKM, NDRG1, SEC61G, GSK3B, AHNAK, BIRC6, CANX, NUP58, KMT2E, MKI67, NPTN, ADAM17, FHIP1A, GRB10, BTAF1, DYRK1A,
MARF1, BRWD1, CNOT1, ZFC3H1, PDIA6, ARFGEF2, ASPH, TSC22D2, PAPOLA, PTPRJ, ZNF638, CYLD, CSNK1E, ARL8B, FNIP1, UVRAG, GIGYF2, SLMAP, WAC, TFG, EP300, TPD52, RLF, HELZ, SLC5A3

Decreased expression (100):
- TMSB10 (thymosin beta 10)
- GPRC5A (G protein-coupled receptor class C group 5 member A)
- MT2A (metallothionein 2A)
- LRP1B (LDL receptor related protein 1B)
- EGR1 (early growth response 1)
- PDE4D (phosphodiesterase 4D)
- SEMA3C (semaphorin 3C)
- AREG (amphiregulin)
- STAT1 (signal transducer and activator of transcription 1)
- CEACAM6 (CEA cell adhesion molecule 6)
- PTPRM (protein tyrosine phosphatase receptor type M)
- CEACAM5 (CEA cell adhesion molecule 5)
- RNF213 (ring finger protein 213)
- RPLP1 (ribosomal protein lateral stalk subunit P1)
- SLC38A1 (solute carrier family 38 member 1)
- IGFBP3 (insulin like growth factor binding protein 3)
- GRAMD1B (GRAM domain containing 1B)
- RAD51B (RAD51 paralog B)
- NR3C1 (nuclear receptor subfamily 3 group C member 1)
- RPL35A (ribosomal protein L35a)
- TPT1 (tumor protein, translationally-controlled 1)
- GAPDH (glyceraldehyde-3-phosphate dehydrogenase)
- S100A10 (S100 calcium binding protein A10)
- PHLDB2 (pleckstrin homology like domain family B member 2)
- FTL (ferritin light chain)
- CCND1 (cyclin D1)
- CST3 (cystatin C)
- CYP24A1 (cytochrome P450 family 24 subfamily A member 1)
- PITPNC1 (phosphatidylinositol transfer protein cytoplasmic 1)
- THSD4 (thrombospondin type 1 domain containing 4)
- BLZF1 (basic leucine zipper nuclear factor 1)
- IGFBP5 (insulin like growth factor binding protein 5)
- TMTC2 (transmembrane O-mannosyltransferase targeting cadherins 2)
- YWHAZ (tyrosine 3-monooxygenase/tryptophan 5-monooxygenase activation protein zeta)
- B2M (beta-2-microglobulin)
- IMMP2L (inner mitochondrial membrane peptidase subunit 2)
- EIF2AK2 (eukaryotic translation initiation factor 2 alpha kinase 2)
- TOP1 (DNA topoisomerase I)
- AGAP1 (ArfGAP with GTPase domain, ankyrin repeat and PH domain 1)
- EFNA5 (ephrin A5)
- TJP1 (tight junction protein 1)
- FOXP1 (forkhead box P1)
- VCL (vinculin)
- LPP (LIM domain containing preferred translocation partner in lipoma)
- LGALS12 (galectin 12)
- IFI6 (interferon alpha inducible protein 6)
- RPS12 (ribosomal protein S12)
- KRT7 (keratin 7)
- RIMS2 (regulating synaptic membrane exocytosis 2)
- S100A11 (S100 calcium binding protein A11)
- RPS6 (ribosomal protein S6)
- SMYD3 (SET and MYND domain containing 3)
- FAF1 (Fas associated factor 1)
- FTH1 (ferritin heavy chain 1)
- RPS29 (ribosomal protein S29)
- S100A9 (S100 calcium binding protein A9)
- ANKRD12 (ankyrin repeat domain 12)
- SYAP1 (synapse associated protein 1)
- GPHN (gephyrin)
- HSP90AA1 (heat shock protein 90 alpha family class A member 1)
- RPLP2 (ribosomal protein lateral stalk subunit P2)
- CUX1 (cut like homeobox 1)
- PTPRD (protein tyrosine phosphatase receptor type D)
- RPS19 (ribosomal protein S19)
- CCSER1 (coiled-coil serine rich protein 1)
- ZBTB20 (zinc finger and BTB domain containing 20)
- CCNL1 (cyclin L1)
- RPL34 (ribosomal protein L34)
- MAML3 (mastermind like transcriptional coactivator 3)
- KRT18 (keratin 18)
- PM20D1 (peptidase M20 domain containing 1)
- NAALADL2 (N-acetylated alpha-linked acidic dipeptidase like 2)
- NTN4 (netrin 4)
- MCTP1 (multiple C2 and transmembrane domain containing 1)
- MYOF (myoferlin)
- ACTG1 (actin gamma 1)
- MYO1E (myosin IE)
- HLA-B (major histocompatibility complex, class I, B)
- RPS27 (ribosomal protein S27)
- RPS23 (ribosomal protein S23)
- SLC16A3 (solute carrier family 16 member 3)
- RPL19 (ribosomal protein L19)
- SP100 (SP100 nuclear body protein)
- RPL11 (ribosomal protein L11)
- NCOA7 (nuclear receptor coactivator 7)
- NR4A1 (nuclear receptor subfamily 4 group A member 1)
- FOSL1 (FOS like 1, AP-1 transcription factor subunit)
- MX1 (MX dynamin like GTPase 1)
- FAAH2 (fatty acid amide hydrolase 2)
- GOLGB1 (golgin B1)
- SERF2 (small EDRK-rich factor 2)
- MGAT4C (MGAT4 family member C)
- IFI44L (interferon induced protein 44 like)
- CD163L1 (CD163 molecule like 1)
- ELF3 (E74 like ETS transcription factor 3)
- RPL9 (ribosomal protein L9)
- MBNL1 (muscleblind like splicing regulator 1)
- RIN2 (Ras and Rab interactor 2)
- PARP14 (poly(ADP-ribose) polymerase family member 14)
- LANCL2 (LanC like glutathione S-transferase 2)
